Gnmt KO mouse GSE63027 sample 2909
Mus musculus, Enrichr library Gene Perturbations from GEO

Study: GSE63027
Set type: genes differentially expressed after knockdown, knockout, mutation or overexpression of the named gene
Resource: http://www.ncbi.nlm.nih.gov/geo/

Up-regulated or higher (364):
2200002D01Rik, 5930427L02Rik, 9630010G10Rik, Abcb1a, Abcc1, Abcc4, Acot10, Acot9, Afp, Aida, Aif1, Ajuba, Alcam, Ankrd1, Anxa13, Anxa3, Anxa5, Anxa9, Apela, Arhgef16, Arl2bp, Arl6ip5, AU020206, AU042950, B130021B11Rik,
B4galt6, Basp1, Bclaf3, Bex1, Bex4, Bicc1, Birc5, Blnk, Cachd1, Card10, Casp1, Casp12, Casp4, Cav1, Cbr1, Cbr3, Ccdc120, Ccdc198, Ccdc80, Ccl5, Ccl9, Ccn2, Ccna2, Ccnb1, Ccnb2,
Cd200, Cd24a, Cd2ap, Cd34, Cd48, Cd52, Cd74, Cd9, Cdc20, Cdc42se1, Cdca5, Cdca8, Cdh1, Cdk1, Cdkn3, Cenpt, Cep192, Cgref1, Chrnb1, Cib3, Cidec, Ckap2, Clca1, Cldn7, Clec4a3,
Clec7a, Col1a1, Col1a2, Col3a1, Col4a1, Col4a2, Col4a5, Col5a2, Col6a1, Col6a2, Col6a3, Cox6b2, Cpe, Cpne8, Crip1, Crispld2, Csprs, Cstb, Ctps1, Ctss, Cxcl14, Cyb561, Cyb5r1, Cybb, Cygb,
Cyp2a5, Cyp4f16, D17H6S56E-5, Ddit4l, Dnajc10, Dnase1, Dpt, Dpysl3, Ecscr, Ect2, Ehd4, Eid1, Eif4e3, Elapor1, Elovl7, Emp1, Emp2, Entpd2, Esm1, F2rl1, F3, Fabp4, Fam241b, Fgf21, Fgl2,
Filip1l, Fstl1, Fyb1, G6pdx, Gbp2, Gbp8, Gipc2, Glis3, Gm19966, Gm6788, Gm7334, Golm1, Gpr65, Gpx2, Gpx3, Gpx7, Gsta1, Gstm3, Gvin1, Gzmb, H19, H2-Aa, H2-Ab1, H2-DMb1, H2-Eb1,
H2-T11-ps, H2-T13, H2-T7, H2ac23, Haus8, Hddc2, Heph, Hexb, Hk2, Hmmr, Htra1, Icam1, Ier3, Ifi202b, Ifi27l2a, Ifi27l2b, Ifi44, Ifi47, Ifit2, Ifngr1, Igh-VJ558, Igkv6-23, Iglc2, IL1F9, Il1rn,
Isyna1, Itga6, Itga8, Itgax, Itgb8, Itih5, Itpripl2, Jchain, Jpt1, Kcne3, Kcnt2, Kdm2b, Kif20a, Krt18, Krt20, Krt23, Krt8, Lad1, Lcn2, Lgals3, LHFP, Lig1, LOC100038947, Lpl, Lrp11,
Lrtm2, Ltb, Lum, Lxn, Ly6c1, Ly6d, Ly6e, Mad2l1, Marveld2, Mcm6, Mfge8, Mgp, Mki67, Mlkl, Mmp12, Mmp13, Mmp2, Mmp7, Mogat2, Mpeg1, Ms4a6b, Mthfd1l, Mtmr11, Mvp, Myzap,
Naip2, Nbdy, Ncaph, Ndrg1, Nfkbie, Ngf, Nid1, Npdc1, Nqo1, Ear2, Nucb2, Oas1a, Olfml3, Orm2, Osbpl3, Osgin1, Oxct1, P2ry6, Pafah1b3, Pbk, Pcolce, Pdgfrb, Pgd, Ggt1, Phlda3,
Phldb2, Pik3ap1, Pkhd1, Pkm, Pak1, Pla2g4a, Pla2g7, Plac8, Plat, Plcd3, Plet1, Plgrkt, Pls1, Plscr1, Pold4, Postn, Ppic, Prc1, Prim1, Prmt2, Prom1, Prss8, Psat1, Ptgr1, Pttg1,
Pygb, Rasa2, Rbm43, Rbp1, Relb, Rhbdf1, Rhoc, Rhoj, Rhpn2, Rnase1, Rpap3, Rragd, Rras, Rtn4, S100a11, S100a6, Samd9l, Scara3, Scd2, Sdcbp2, Serpinb6a, Serpinb6b, Serpinb9, Serpine1, Sftpd,
Sgo2a, Spp1, Sh2d4a, Sh3bgrl3, Shcbp1, Sirpa, Slamf9, Slc11a1, Slc1a4, Slc25a24, Slc25a4, Slc39a4, Slc44a3, Slc48a1, Slc50a1, Slc66a3, Slc6a8, Slc7a11, Smoc2, Sparcl1, Spink1, Sprr1a, Srxn1, St14, Stmn1,
Styk1, Sybu, Tagln2, Tbc1d19, Tekt5, Tes, Tff3, Tgfb2, Tgm1, Tgm2, Tgtp1, Tinag, Tjp2, Tlr2, Tmem45a, Tmem51, Tmem71, Tmem86a, Tmsb10, Tnfrsf12a, Tnfsf13, Tor4a, Trim47, Tstd1, Ttc39a,
Tuba1b, Tubb2b, Uap1l1, Ubd, Ube2c, Ubtd2, Usp18, Vasp, Vcpkmt, Vil1, Vim, Wfdc3, Rad51, Zc2hc1a

Down-regulated or lower (235):
3110045C21Rik, 4833411C07Rik, 5730411F24Rik, 5730414N17Rik, 9230104K21Rik, Aass, Ackr2, Acnat2, Acsm5, Agmat, Agxt, AI317395, Akr1c19, Akr1c6, Akr1d1, Alas2, Aldh5a1, Angptl6, Apbb3, Arhgef37, Aspdh, Tat, Atosa, Avpr1a, AW111846,
B230114P17Rik, Bag2, BC024137, BC089597, Bco2, Bdh2, C330006P03Rik, C9orf72, Ca14, Ca3, Ca5a, Camk1d, Ccnf, Cd163, Celsr1, Ces1e, Ces2a, Ciart, Cidea, Clec2d, Cnmd, Cobll1, Colec10, Coq10b, Cpeb2,
Creld2, Cry2, Crygn, Ctcflos, Ctse, Ctsl, Cyp26a1, Cyp26b1, Cyp2b10, Cyp2c23, Cyp2c29, Cyp2c37, Cyp2c38, Cyp2c50, Cyp2c54, Cyp2c68, Cyp2d13, Cyp46a1, Cyp4a10, Cyp4a14, Cyp7a1, Cyp8b1, D130043K22Rik, D9Wsu90e, Dct,
Degs1l, Dio1, Elovl3, Elovl5, Elovl6, Enpep, Hlf, Etnppl, Fam47e, Fasn, Fgf1, Fndc4, G6pc1, Gadd45a, Gadd45b, Glul, Gm11827, Gm20319, Gm2788, Gm7969, Gnmt, Gpcpd1, Hamp, Hcar2, Hectd2os,
Hes6, Hsd11b1, Hsd3b2, Hsd3b5, Idi1, Ido2, Inhbc, Inmt, Ip6k2, Isoc2b, Kcnn2, Khk, Leap2, Lect2, Lhpp, Lin7a, Lipc, Lipg, LOC100048884, LOC100504348, LOC102635020, Lpin1, Macrod1, Mafb, Mcm10,
Mfsd2a, Mogat1, Mpzl2, Mreg, Mtfp1, Mup3, Mvd, N4bp2l1, Nat8, Nfil3, Nlrp12, Nox4, Npr2, Nr1i3, Nr4a1, Nrbf2, Nudt7, Nxpe2, Oat, Obp2a, Olig1, Omd, Paox, Paqr3, Paqr9,
Pdk1, Pfkfb1, Pklr, Plin4, Plin5, Plk3, Pltp, Pm20d1, Pmvk, Pnpla3, Pon1, Ppargc1a, Ppp1r3g, Prodh, Prodh2, Prox1os, Prr16, Pstpip2, Ptp4a1, Rab30, Rabgef1, Rarres1, Rcan1, Rcl1, Ren1,
Retsat, Rgn, Rhbg, Rmdn2, Rnf103, Saa4, Sc5d, Sdf2l1, Sdr9c7, Serpina12, Serpina3m, Serpina4-ps1, Serpinf1, Setdb2, Slc10a1, Slc10a2, Slc16a2, Slc17a1, Slc17a2, Slc19a2, Slc1a2, Slc22a30, Slc22a7, Slc25a15, Slc25a33,
Slc26a1, Slc27a5, Slc29a1, Slc30a10, Slc37a4, Slc3a1, Slc43a1, Slc60a2-ps1, Slco1a1, Slco1b2, Srd5a1, Stard4, Sucnr1, Sugct, Sult2a8, Sult5a1, Susd4, Tbc1d8, Me1, Tedc2, Tesk2, Tex12, Thrsp, Timd4, Tiparp,
Ttc39c, Ugt2b1, Ugt3a1, Ugt3a2, Upp2, Blm, Wfdc21, Zfand4, Zfp612, Zfp874a
